Organism: Homo sapiens
Source: Harmonizome dataset NIBR DRUG-seq U2OS MoA Box Gene Expression Profiles
Set type: drug perturbation
Association: gene-drug perturbation associations by differential expression of gene following drug perturbation
Measurement: gene expression by RNA-seq

Increased expression (15):
MT2A, VGF, C11orf24, TGM2, NNMT, DDIT4, DGUOK, AVPI1, BEX2, ID3, TMSB10, MT1E, BOLA2B, TIMP1, INSL4

Decreased expression (6):
SCD PDLIM1 WNT11 TMEM51 LOXL4 FASN

Gene set: BD-32-GI59_10uM
Dose=10uM, 2-[1-[3,5-Di(propan-2-yloxy)phenyl]-3-ethyl-7-methoxyisoquinolin-6-yl]oxyethanol, Phosphodiesterase IV Inhibitors targeting PDE4A, PDE4B, PDE4D (Novartis, 9954871)
Link: https://pubchem.ncbi.nlm.nih.gov/compound/9954871
